Gene list: CPC015 MCF7 6H-finasteride-10.0
Species: Homo sapiens
Database: Enrichr library LINCS L1000 Chem Pert
Set type: genes differentially expressed after treatment with a drug or compound
Resource: https://clue.io/

Up-regulated or higher (5):
ACAP1, ARL4C, PTPRJ, PPIG, C2

Down-regulated or lower (3):
DDX27, IFT81, BNC2
